Gene set: LJP006 HME1 24H-WYE-125132-1.11
Species: Homo sapiens
Database: Enrichr library LINCS L1000 Chem Pert
Set type: genes differentially expressed after treatment with a drug or compound
Resource: https://clue.io/

Up-regulated or higher (127):
ABCA1, ABCC3, ACTN1, AMIGO2, ANKRD36B, ANO1, ANXA1, ANXA4, ATG12, BHLHE41, CAMK2N1, CAMLG, CCL20, CCNB1IP1, CD55, CDK19, CFD, CIRBP, CST1, CST4, CXCL2, CXCL5, DBT, DIAPH2, DKK3,
DNAJB2, DSG2, DUSP22, EDN3, EFNA1, EGFR, EIF2D, EIF2S3, EIF3E, EIF3F, EIF3G, EIF4A2, EIF4B, EIF5A, ETHE1, F13A1, FTH1, FXR1, FZD5, GAGE3, GJA1, GOLGA8B, GRN, HADHA, HBP1,
HMGA2, ICAM1, ID3, IDS, IFITM1, IGBP1, IGF2BP2, IGFBP7, IL1B, INPP4B, IRS2, JAG1, KIZ, LAMA3, LAMB3, LAMC2, LETMD1, LGALS3, LIMS1, LTA4H, MAFF, MAGEA3, MAGEA6, MAPRE2, MME,
MTMR11, NAP1L1, NONO, NOP53, NPC1, NPIPB3, NPM1, OLFM4, PABPC3, PABPC4, PHC1, PHF20, PLCB4, PLEKHA5, PLPP2, PMEPA1, POLR1D, PRKCQ, QARS, RAB29, RASSF2, RB1CC1, RELB, RGS10, RIOK3,
RNASET2, RNF44, RNMT, RPL22, RPL31, SAT1, SERPINA3, SERPINB9, SNHG32, SOD2, SOX4, SPOCK1, SPON2, SQSTM1, ST13, SULT1C2, SWAP70, TGFB2, TMEM63A, TNFAIP2, TPP1, TTC17, VAT1, VNN1, XIST,
ZNF277, ZNF91

Down-regulated or lower (132):
KLRK1, PBK, PCLAF, CCNA2, CCNE1, CCL19, DBF4, CEP55, AKAP7, TIMELESS, HAT1, AURKB, EMP2, INSIG1, ITGAE, KCNE4, DHCR7, GRIA2, AURKA, TMPO, ACSL1, RRM2, SMC4, CENPU, NET1,
DBI, TPX2, LY6E, TWF1, ASPM, CKS1B, SPAG5, CDC25A, ABAT, RHOB, TSPAN13, HMGCS1, SKP2, GTSE1, LMNB1, HMMR, SUV39H1, PARP2, NEK2, CDKN3, CIT, TENT5A, PHGDH, CENPA, PLK1,
CENPE, ADI1, MAD2L1, TK1, GCLM, AQP3, DCXR, RACGAP1, NCAPG, UBE2C, FOXM1, DLGAP5, GAS1, BIRC5, SPC25, NCAPG2, PTTG1, TECR, RAD51C, KIF20A, COX17, IDI1, MKI67, GATA3, CCNE2,
ASF1B, GINS2, NCAPH, PIMREG, MSMO1, POLE2, ZWINT, CTPS1, RPA3, TOP2A, DNAJC9, BUB1, TUBG1, LBR, APOBEC3B, CDK1, PRC1, CDKN2C, MCAM, TACC3, SHCBP1, DEPDC1, H2AX, YKT6, SUB1,
MCM10, DDIT4, POLR3K, ANP32E, LMNB2, IGL, GBP1, MYCBP, STMN1, CXCL9, FEN1, HMGB1, CKS2, UBE2S, KIF18B, RGS1, CCNF, TBC1D9, NUSAP1, RBX1, CXCL12, CDC6, TIMP3, EZH2, NDC80,
KIF23, MELK, EBP, ATAD2, LPL, IRX5, KPNA2
